# CRCGN016_MCF10A.WT.HP_24H:O14

Organism: Homo sapiens
Source: Harmonizome dataset Carcinogenome Chemical Perturbation Carcinogenicity Signatures
Set type: small molecule perturbation
Association: gene-small molecule perturbation associations by differential expression of gene following small molecule perturbation
Measurement: gene expression by L1000 assay

progesterone 32.21 um perturbation at 24 h in MCF10A.WT.HP (Carcinogenome)

Increased expression (196):
POLD4, LRP10, FHL2, SERPINE1, ST6GALNAC2, DNAJB2, SYNGAP1, NCK2, SQOR, C2CD2, CHIC2, GLRX, INPP4B, DUSP4, EPN2, IL1B, S100A4, MAMLD1, GFOD1, NUCB2, EDEM1, ADAM10, MMP1, NPAS2, ITGB5,
IL4R, MLLT11, LAGE3, DUSP6, STX1A, IER3, MINDY1, STX4, SFXN3, IL1A, CAMK2N1, PRRG1, AGR2, ITGA5, MBOAT2, SERPINB8, TRIB1, NT5E, SLC2A10, RAP1GAP, LGMN, HMGA2, TICAM1, VAT1, STAMBP,
ITGA2, FAM50A, FAM114A1, STXBP2, ITGB6, USO1, TMEM40, ITGAV, ASAP2, DHRS2, WNT7A, LPGAT1, ZNF185, SLC67A1, MTMR11, PYGB, DAAM1, SNCA, MBNL2, CAP1, ITPRID2, G0S2, S100A12, LAMC2, QPCT,
ADGRG6, CCDC92, CCS, HGSNAT, GATA3, DYNLT3, NRIP1, VEGFC, NIT1, MVP, WIPI1, DNASE1L1, RHOC, PPARG, ATOSB, CSNK1E, GNB5, EGR3, SLC16A4, KIF13B, PLAU, CDCP1, TIPARP, TGFBI, KIFC3,
EPHA2, PORCN, SKIC2, YPEL5, GCC2, SIL1, KCNK1, IGF1R, PLS1, NLRX1, LTBP1, AHNAK2, QSOX1, RABGEF1, TRIM6-TRIM34, PTHLH, TSG101, PDZK1IP1, PLCD1, TRIOBP, HBEGF, IGF2BP2, TAOK3, COX7A1, ST3GAL5,
MSRA, FNDC4, ILK, SLK, MACF1, NAGK, CAMTA2, MYO18A, ALAS1, USP9X, IKBKE, CD55, LAMB3, KLHDC2, UPK1B, RALB, CDSN, STXBP1, SMAD3, PDGFA, TFPI2, BDKRB2, LIF, PROS1, PKIG,
RASAL1, STAP2, ST3GAL1, HIF1A, FN1, ERCC1, TCN1, CSRP1, POF1B, HSD17B2, TNFAIP1, FGD6, TUBG2, PRAF2, SLC6A14, RRAS, MINDY2, PLAUR, DYNC1I2, AVPI1, GPR153, LARP6, CDK7, ZNF365, CBR3,
INF2, FAM131A, ANO1, PDLIM4, ANO10, MAGED1, TMBIM1, PLEK2, MAGED2, FSTL1, CHMP7, TPCN1, KYNU, GPR137B, FURIN, MAP4K4, TECPR2, PYCARD, WDR44, IL36RN, SYT17

Decreased expression (332):
CD320, CDK4, GADD45B, TSC22D3, ADRB2, SLC5A6, PSMG1, MYBL2, LBR, UBE2C, MCM3, THAP11, G3BP1, CDC45, PCNA, KIF14, C1QBP, WDR77, CIAPIN1, CCDC86, FAIM, UFM1, PRR15L, POLE2, GNPDA1,
MCM7, PDSS1, CYCS, DSCC1, TIMM8A, NLRP2B, DCK, GINS2, RPUSD2, OIP5, BIRC5, CENPM, LDHD, TLK2, FEN1, CDC6, PUS7, TMEM109, ITGAE, NAT10, RPS6KA1, GMNN, PSRC1, POLD1, IPO4,
LMNB1, TLCD3A, POLA2, PUS1, MTERF3, EZH2, URB2, RFC3, HSPD1, ILF2, FOXM1, DTL, NCAPD2, MCM10, PLK1, CDCA8, GLOD4, AGPAT5, NUP133, NFIL3, MRPS2, RAD51AP1, EXOSC8, DCAF17, DNA2,
PSMB10, FKBP5, UNG, RRS1, CDT1, NUP85, PARPBP, DBF4, TRAP1, TOMM40, PGC, PPM1D, DHX9, ORC6, NUP160, STMN1, DPH2, FPGS, BORA, CDK1, CCNF, EMC8, HSD17B11, CHKA, POLE3,
LSM12, DNMT1, SDHAF3, ERCC6L, NIP7, METTL16, RFC2, YEATS4, RPS6KB1, TIMM44, TRAIP, GINS3, RAN, PRPF4, PRPF31, TATDN2, FXN, NAE1, SNRPE, RPIA, DSN1, PRMT1, MYNN, TSEN2, CENPN,
TEDC2, ZNF551, MAD2L1, CCT3, SRSF3, BZW2, THAP12, PRCC, TIMELESS, CISD1, MRPL11, POLG2, UCHL5, TOE1, APEX1, NCLN, ZNF669, TARBP2, LSM5, PRPF19, SYBU, NDUFAF4, DDX11, TRIP13, SNRNP25,
MEPCE, ACOD1, HADH, SLC35B1, TRAPPC2L, CCNB2, TAF1A, ENTR1, FBXO5, ZNF263, SAE1, SRSF7, WDCP, GGA2, RABL6, XRCC6, SUPT16H, SINHCAF, HOXA5, POLR1D, CCNA2, KANSL1, TRA2B, TEX10, NFKBIA,
ZNF227, PFAS, KIF15, SNRNP40, SIVA1, NOL11, ASF1B, TSPAN4, NUDT15, SLC7A6, TRIM28, PPRC1, ANKRD49, AURKB, ABT1, MTA2, SFMBT1, NOP14, RRP9, U2AF2, EXO1, TP53, FANCI, ZNF473, HSPE1,
GLUL, NOP16, TMPO, HMGB2, RNASE7, SNRPF, FABP5, SUV39H1, ZNF134, CPAP, CHEK1, GTF3C4, DDX28, SRRT, SESN1, THUMPD2, WDR12, DNTTIP2, THOP1, WDR74, AEN, GTPBP8, TFDP1, TTK, TIPIN,
ZBTB32, RBM15B, SARS2, CSTF2, HAUS6, CLN6, COG2, ACTL6A, NCAPH, HEATR3, HINFP, DOLPP1, ANAPC1, ZNF8, PARP2, CGRRF1, LSG1, SKA1, SF3B4, PAK1IP1, DDIT4, POLR1F, RAD54L, PYDC1, PIMREG,
AUNIP, CHAF1B, NELFCD, NPL, RAD51C, PARP1, THOC6, ZNF180, ENPP2, ZNF318, TMEM38B, ACSL5, GEMIN2, EBNA1BP2, TBC1D10C, FIRRM, CYB5B, PAXIP1, RANBP10, GTF2A2, PATZ1, EIF5, KAT5, SRSF2, SAP30,
SNRPD2, PAICS, UTP25, MCM9, ZDHHC6, TMCO1, RPS5, CDCA3, PPP2R1A, MCAT, PROSER1, PRDM4, ATF5, NSMCE4A, TIMM10, SREK1, POLR1G, TFAM, ZSCAN5A, DDX39A, SPC25, CYP20A1, OTUD3, MRPL12, DEK,
PTCD1, ARMC6, MRFAP1L1, DFFB, RBM14-RBM4, POLR2D, GINS1, KAT8, NEK2, ZNF761, RMI1, PSMD7, KIF18A, ZNF16, CIRBP, REPIN1, CSTF1, BRIX1, ANP32A, DNAAF2, TRMO, CDC7, ALPL, HDHD5, SPOUT1,
RFXAP, ELAC2, HIRIP3, NFYB, MCM5, NUFIP1, TROAP
